Organism: Homo sapiens
Source: Harmonizome dataset LINCS L1000 CMAP Chemical Perturbation Consensus Signatures
Set type: small molecule perturbation
Association: gene-small molecule associations by differential expression of gene following small molecule perturbation
Measurement: gene expression by L1000 assay

Increased expression (217):
ENGASE, TERF1, GGA3, DMXL1, ACIN1, SH2D2A, HELZ, ZNF217, CHD4, COL7A1, MED1, ARFGEF1, KDM1A, CELSR2, EPB41L2, GLG1, XPC, VPS13B, CKAP5, TMEM50A, UBR5, YEATS2, STX16, SYNRG, MDN1,
SUGP2, XPO1, PRRC2A, HACD2, ZMYM3, CBX1, ROCK1, API5, DDB1, PARP1, ESYT1, NPEPPS, NKTR, CPT1A, NF1, RNPEP, TRIM22, POU5F1P3, DST, DHX9, DAG1, TARDBP, EP400, CDK12, HECTD3,
SLC35E2B, RALBP1, BAZ2A, JAK1, MAP3K5, BPTF, EIF4G2, IGSF3, GLDC, PTCH1, TNK2, KMT2A, CD81, TASOR, HDAC9, AVIL, SETD1B, RNF31, HUWE1, CHD9, CLIP2, TUT4, YLPM1, GRAMD2B, DHX38,
LOXL1, CLK2, TRAPPC10, DPYSL3, PGRMC1, SON, COL1A1, KDM3B, INF2, PPFIA1, APPBP2, SLAMF1, CDR2L, SPTAN1, BICRA, SYPL1, SUPT16H, PRKDC, KIDINS220, LMNB1, ADH1B, MYCBP2, TUBG1, POU5F1B, WDR59,
RECK, SFSWAP, CDC25B, FHOD3, C6orf62, SRSF4, PA2G4, SLC6A16, GDF3, TLN1, CBX5, MC1R, HERC2, TOP2A, USP32P2, ATP2B4, FNBP1, GSE1, EFCAB14, USP33, MAP1S, MED13, TNRC6B, MLEC, KTN1,
TBC1D2B, EXTL3, NPLOC4, CPSF4, SYNE2, BAHD1, KATNIP, PNPLA6, PNPLA2, CEP250, SUGP1, MACF1, IQGAP1, GPR107, FNBP4, HIPK1, CPSF1, SZT2, HPS5, WNK1, TUBB2A, SRRM2, GBP2, MSH6, PRRC2C,
ARL4D, RASSF2, GRB7, OXTR, MTR, SELENOP, DNAJC13, RRAS2, PLOD3, ATP1A1, HEG1, SMARCC2, UGT2B17, HNRNPU, SLC23A2, PBX3, BRD7, PNN, DYNC1H1, RUNX1T1, ADAR, POTEKP, RBM26, APOL1, PRSS12,
RBM15B, HNRNPA3, ARID1A, PLCB4, SAP30L-AS1, LARP4B, DHX16, SAFB, NRDC, ZNF281, SSBP3, SRSF11, TRAK1, SMC3, PHKB, AATF, ZDHHC17, TSC22D4, SLCO3A1, SNHG14, PHC1, GOLGA8A, SAMD14, MAP4, YTHDC2,
CHST4, BACE1, TNFRSF8, GOLGA2P5, RBM5, CMTR1, NBPF10, FAM222B, MPZL1, MEGF8, LRP5, GH2, USP9X, CDC42BPB, MMP15, SLC67A1, ARHGEF1

Decreased expression (201):
S100P, CCDC59, IL1B, MANF, TSLIG2, RPP30, ITGAE, ELP5, NELL1, CSTA, GUF1, DKK1, MYF6, H2AC8, STAMBP, IDI2-AS1, FOXN3-AS2, GLRX2, LYZ, PYCR1, TIPIN, PDX1, BMP5, DGUOK, CRADD,
BCL2A1, RGS2, XPO4, DERL2, DCAF17, DET1, NOC3L, SDF2L1, MRPL52, ACOT9, SNRPD2, RBM48, LST1, NSUN3, PPP2R3C, AIMP1, ATXN7L1, HUS1, KRT33A, ISG20, MB, HBD, MED21, DDX10, CHRNB1,
FBXO40, GPN1, MYH6, LONRF3, LYRM4, SGCA, MED27, MED31, REPS2, RPL3L, ZMAT4, ATP5MJ, TIMM8A, TMEM268, SNCA, PCGF1, TXNDC15, CBLL1, COQ7, GSTO1, SLC13A2, TMEM209, KRT33B, COX17, CYP20A1,
ORC4, PYGO1, PIGH, GOLT1B, POLR2G, SRRD, GIN1, MCTP1, SLC25A37, POLE3, CHMP3, PIAS2, PNO1, ASB7, MIS12, EMC6, SIRPB1, GEMIN7, TP53TG1, GRPEL1, GDNF, RIT1, GNPDA1, FST, METTL9,
STEEP1, C12orf43, TIMM8B, MPHOSPH8, IFT46, EXOSC8, MRPS33, NUBP1, KAZALD1, SAT1, BRIX1, CLN5, HERPUD1, LPAR1, CPLX2, MTHFR, GLB1L, PPP1R15A, HSD17B7, PTGS2, CASP1, CXCL8, PTGES, NDUFAB1, HEMK2,
RSL1D1, RPAIN, REL, ZNF593, DDN, CIAO1, HAAO, CASP4, SH3BGR, HCCS, NFE2L2, NFKBIE, USPL1, KRT37, ENSA, ATG12, WDR25, SSX3, PYROXD1, VEGFA, MYL11, HBQ1, MRPL42, TRMT2B, PDIA2,
MTMR12, RPL23AP7, NEURL1, TWNK, VAMP8, WIF1, GEMIN6, TBC1D30, S100A12, CHEK2, GPR135, BBIP1, BNIP1, AVPI1, RABEPK, GMFG, FSTL4, CASQ2, ASB9, ATP12A, DPM2, YWHAH-AS1, INTS12, TXLNG, SPHK1,
SLC15A2, FHIT, SLC14A2, ZNF189, MYOZ2, IL1A, GCFC2, ALG5, ZNF771, CHAD, RAB32, MRPL46, NXT1, ZNF576, WNT8B, CCL20, TRAPPC3, NOP10, DUSP13B, GPR65, CD302, NR4A3, SMPX, TPSAB1, FOSL1,
C1orf174

Set: BRD-K25137119
